CPC014 A549 24H-hts 10859-10.0
Homo sapiens, Enrichr library LINCS L1000 Chem Pert

Set type: genes differentially expressed after treatment with a drug or compound
Resource: https://clue.io/

Up-regulated or higher (81):
HUNK, GOLGA1, PPP6R1, NRF1, TCP11L1, ATP6V0E1, GATD3, EPS15, ARHGAP35, CNKSR1, EN1, NPTN, ATXN2L, IGHM, FOSL2, COCH, TANC2, WSB1, DPT, CCNA2, ETF1, NPRL3, PDE3B, KCNAB1, EDEM1,
ARHGEF3, ALDH1L1, ATXN10, GHR, GTF2H2B, DNM1L, NOP14-AS1, KCNK5, DIMT1, HEG1, HAUS5, DDX31, ELP4, GTF2F1, EHD2, TAOK2, LSM14A, NQO2, HMGXB4, AHCYL2, ATF5, CNPPD1, TBX10, NOL3, NRXN2,
RASGRF1, ALOX5AP, SPDEF, ZNF329, CREBBP, IFT81, APBA1, CCND2, TAF5, NRTN, GTF3C5, EDA2R, IGLL1, FRS2, AKR1C2, NRSN2, ABI2, HUS1, NABP1, KIF17, PRKD3, TCP10L3, HTR5A, KCNMA1, NPTX1,
SOS2, IFT122, PATJ, AMHR2, XK, ARHGAP33

Down-regulated or lower (121):
PLSCR1, CRYBB1, CETN3, FUBP1, HGF, COL4A6, ACTN4, BLCAP, ADCY2, CES3, ELK4, OXCT1, BLK, ACTB, LAGE3, TPD52L2, ARMH3, HLA-DPA1, AMD1, BSPRY, SATB1, ADGRB1, H2BC8, GRID2, DSCC1,
SLC25A46, SCAND1, COL5A1, ASRGL1, PSME2, PARP2, JMJD6, GUCY1A2, ADGRB3, EAF2, CLN3, BMP1, CDH18, DNAJC9, AMIGO2, DAXX, C19orf53, CRNN, SHB, ANKRD36BP2, GNAS, PIGB, DLGAP1, KIFBP, AMZ2,
BMP6, ADGRE5, ACOT13, FERMT2, CALML5, CAPN1, DSP, GP2, EIF2AK1, VPS72, HFE, CRB1, CCL19, GM2A, GMIP, ARHGAP25, EML3, CD47, CHD3, BCLAF1, PCM1, TOP2A, ADAM5, AMH, UBE3B,
H2AZ2, HROB, ST6GALNAC2, ARHGEF40, C2CD2, GFI1B, NPC1, ATP6V1D, SH3BP5, DFFB, PIK3C2B, CCDC81, CDKL5, CHD7, ALX3, AURKA, TGFBR2, GABRA4, MYL9, EED, HCN2, TIMELESS, RBM15B, B3GALT1, CD86,
STAT5B, LINC00574, AIMP2, DEGS1, ALOX12, KYAT3, ACTR5, ASB1, BTBD7, BAHD1, TRIB1, CEP135, ADCY1, CLCA1, HADH, B4GALT3, PRR15L, CYP1A1, GABRR2, DUSP3, APAF1
